TMEM266
Homo sapiens, Harmonizome dataset LINCS L1000 CMAP CRISPR Knockout Consensus Signatures

transmembrane protein 266 (NCBI Entrez Gene Database, 123591)

Link: https://ncbi.nlm.nih.gov/gene/123591
Set type: gene perturbation
Association: gene-gene associations by differential expression of gene A following perturbation of gene B
Measurement: gene expression by L1000 assay

Increased expression (250):
HAL, PUF60, ABLIM1, TYRP1, GAPDH, CSTA, MX2, GUSBP3, ZDHHC6, TIMM22, NPIPB3, IFI6, PODXL, EMX2, EIF2S3, RAB11FIP1, F2RL1, S100A7, MEIS1, SNX11, IFIT1, IFI44L, TENT5A, CLDN10, POLG2,
PTK2, SERPINB2, CX3CR1, NRCAM, GNAS, KRT6A, SCGB2A1, DKK1, CLU, PTHLH, ISG15, MAP7, CD200, COL4A5, SORL1, KRT7, OAS2, AMIGO2, KHDRBS3, IFI27, AQP3, EEF1D, DSP, RASSF2, ADGRE1,
COL4A6, HOPX, PRAME, TOX, TRMT2B, CASP2, ZNF652, CADM1, GLDC, TNFRSF10B, HEY1, GUCY2C, VLDLR, ACKR3, AKR1B10, HERC6, UPK1B, FRY, MX1, CXADR, MTUS1, EIF3H, GPM6A, CRIP1, MATN2,
ZNF160, RNF125, PLCB4, ASCL1, HERC5, PLIN3, MYOF, SPRR1B, RIGI, LAMP3, LRRC37A3, COPA, KLF4, FLT3, RFTN1, CHGB, SP110, KRT23, S100A2, SP100, DTX4, DNMT3A, PEG3, ADAMTS1, MPO,
CXCL5, EPCAM, PNMA2, CST6, ARHGEF3, HSPA8, KCNJ15, PEG10, OAS1, CCT4, WT1, IL33R, OXTR, FGF9, SPRR3, GTF2H3, SPATS2L, CYC1, HPGD, RPL36, DCLK1, SFN, FBN2, TNFAIP3, GULP1,
AHCY, LRRC17, SELE, ZNF721, ASRGL1, MYCN, JAM2, DCBLD2, IGSF3, SSR3, RRAGD, ELF5, VAMP8, PFN2, SGCE, IL6R, ADAMTS5, MBL2, PRR11, SOX17, RGS5, HOXB6, CD36, PDLIM1, REL,
HOXB7, NXT2, TACSTD2, LORICRIN, ATP5F1C, DAPK1, NPR3, RPL29, NOTCH2NLA, ITPKB, ODC1, ERBB4, FLRT3, PROM1, SFRP1, CHMP2B, NSG1, CNTN1, STX7, MFAP3L, IFIT3, KYNU, HSPA1A, ISG20, RNASET2,
LAMP5, DST, NOP53, KRT6B, IRAG2, TCF7, IFIH1, TRIM16, RSL1D1, PLAGL1, CARMIL1, EFR3A, CNOT4, ADAM28, FYCO1, DCT, BICD1, ADA, OAS3, INAVA, SLC47A1, MUC16, FMO1, SPINK2, KRT8,
HSP90AA1, CYP24A1, EDN3, LRP2, STAP2, FZD3, PELI2, ZNF665, SH3YL1, SYT17, F13A1, PABPC3, DEFB1, HSP90AB1, CDH2, FOLR1, KRT18, MAST4, PFKP, TDRD7, MVP, BAD, HSPD1, WWC1, PLS3,
TNFSF4, PMEL, PITPNB, UVRAG, MAOB, ADAR, BBOX1, KLK7, SLC15A2, TSLIG3A, ARHGAP17, AHNAK2, TAF1D, NDRG1, ERGIC3, SLC27A6, P2RY14, SELL, RRP12, GREB1, TREM1, TLR4, REV3L, SPIB, DSC1

Decreased expression (249):
CHI3L1, LTF, CYP1B1, G0S2, CASP10, LEF1, COL6A2, JCHAIN, ALOX5, MMP9, CD40, TBC1D9, TSPAN13, TRIB2, IL7R, OLFM4, GLOD4, SIRT3, UAP1, RARRES2, AZGP1, GZMA, ID1, JMJD6, MXRA7,
FRZB, EPHB2, FBLN1, TIMP3, SYNGR3, CXCL9, NELL2, LCN2, STEAP3, VEGFA, NPY, SELENBP1, C1R, GLUL, CTSK, ANPEP, PRDX2, PLA2G2A, MMP12, BGN, CCL4, RXRA, EMP3, LST1, PGGHG,
MCOLN1, COLEC12, RPS4Y1, PDE4A, TAX1BP3, ID3, SPON2, FCER1G, MZB1, CD8A, FPR3, C1QB, CAV1, FGFR3, CD38, CTSZ, CCN2, NPY1R, CFB, ACADVL, MXRA8, MICALL2, ACP5, PLBD1, TYROBP,
COL6A3, PLAAT4, NBL1, KIF5B, ALDH2, SCD, CHRDL1, DHCR24, CRISPLD2, HSD11B1, NFATC3, GZMK, ITPR3, NID2, IL2RG, C1QA, PER3, AEBP1, PRF1, ZEB1, PCOLCE, COL6A1, LRRC15, TM9SF3, STEAP1,
POU2AF1, HLA-DQA1, CDC14B, ADIRF, FCGR2B, CAPZA2, KRT15, GBP1, HSPA13, ELN, NEFH, KRAS, PRKAR2B, PHLDA1, PSD3, NUSAP1, SERPINF1, COMP, DENND1B, CDC20, CSGALNACT1, GEM, NIPSNAP2, KANK2, ORM1,
CEL, UROD, TMT1A, SLC35D1, NAMPT, CHST2, CHKB, SLCO4A1, CD209, VPREB3, GPNMB, RAB20, GZMB, EFEMP1, RTN1, ZNF423, IVNS1ABP, PLA2G7, TGFB1, PDLIM4, PLIN1, CD2, RAD23B, MACROH2A2, SLC16A1,
SLAMF7, TSPAN8, MDK, TARP, FCGRT, A2M, SUB1, BLVRB, IFI30, THBS4, NEK2, SBF1, TRPV2, RTF1, MPC2, KLF5, CHMP6, LPAR6, GPSM2, EMILIN1, ANGPTL2, DUSP5, PRC1, NDUFA6, KLRB1,
NSMF, INHBA, STAT4, SLBP, TMPRSS2, CHST12, SFRP4, MXRA5, DDR2, HNRNPA0, TMEM158, ELOVL5, ENO2, CAMP, MICU2, PCDH9, TWIST1, IPO13, CCDC85B, TNFRSF14, DSE, NPM3, MAD2L1, SKP2, TMEM106C,
DPM3, MET, SUN1, EIF1AY, LYZ, NDN, SCUBE2, NMU, PAGE4, SLC37A4, PIEZO1, SEC14L2, LEPR, MAP3K5, RHOBTB3, MARCHF8, MRFAP1L1, HMGB1, GGH, TGM2, IL10RA, PRRX2, IL2RB, C1orf54, MPP1,
CD177, KLK3, PDGFRA, SUCO, CD81, MAFB, KIAA0232, CYP51A1, MMP3, AKT1, NUCKS1, GPRC5A, TMEM106B, PID1, TAGLN, ALG5, PER2, GNG10, RGL1, TNC, TNFRSF4, CYP2E1, ARG2, NAPA
